Organism: Mus musculus
Source: KnockTF
Method: differential expression after knockdown or knockout of a transcription factor or cofactor; direction is not given

Most changed genes, in the source's order (500):
Pbk, Mki67, Pilrb1, Prc1, C1qc, Cdkn3, Top2a, Kif2c, Birc5, Plk1, Nrm, C1qa, Slco4a1, Clspn, Nusap1, Fcrl2, Tgfbi, Adipoq, Slamf9, Slco2b1, Cst7, Pilra, Tk1, Kif23, Troap,
Ramp1, Cdca2, Uhrf1, Ptn, Cfd, Asf1b, Kif15, Mcm5, Cd52, Pigs, Klk8, Esm1, Mrgprf, Fmnl1, C1qb, Ndc80, Kif11, Spag5, Bub1b, Gjb3, Acta1, Cdca3, Il2rg, Kntc1, Chn2,
Gja4, Adh1, Svop, Cdc20, Cd72, Gamt, Cbr2, Mcm10, Fat3, Slc6a12, Serpina3g, Bmp8a, Gpr84, Mcm6, Galnt9, Acaa1b, Kng1, Csf2ra, Ckmt1, Stmn2, Ccnb1, Gngt2, Ch25h, Gdf1, Tlr2,
Gchfr, Cd207, Htra4, Aldoc, Lat2, Angptl2, Rprm, Prss35, Coro1a, Sfrp1, Anln, Dpep2, Aurkb, Plau, Lpcat2, Ncapd2, Esco2, Iqgap3, Fcgr1, Unc93b1, Depdc1b, Pld4, Saa3, Chst3, Timeless,
Itgam, Ncaph, Gfpt2, Slc39a4, Clec4e, Inhba, Ptx3, Nid2, Lyz1, S100a8, Sgpl1, Itgbl1, Abcb4, Kif22, Efs, Sfxn5, Kif4, Kng2, Rad54l, Ccl9, Matn4, Mybl2, Fhl1, Apoc2, Igfbp2,
Lama5, Cxcl2, C2, Col6a2, Has2, Tmem179b, Mmp9, Rtp4, Angptl4, Tmem82, Cenpm, Col15a1, Tgfb3, Or5v1, Fn3k, Chmp6, Cxcl9, Fosb, Crym, Tnn, Pkia, Lrrc51, Pcdh9, Tmem117, Rab3il1,
Gipc2, Hyal1, Kif26b, Ppp1r1a, Ldlr, Ceacam2, Cmtm7, Pdia6, Gng4, Aoc3, Irf7, Chst1, Gpr162, Pacrg, Atp2a3, Rarres2, Serpina3h, Nupr1, Actg2, Shcbp1, Aurka, Hdac11, Gtpbp1, Tesk1, Eps8,
Cmtm8, Asah1, Sipa1, Rps6ka1, 2610035D17Rik, Itga5, Scnn1a, Zbtb7c, Ncapg2, Espl1, Vsig4, Gpx3, Ccne2, 1700003F12Rik, Cenpn, Vcam1, Ambp, Abcd1, Tpp1, Rfc5, Nhlrc1, 2510009E07Rik, Lefty1, S100a1, Zranb3,
Mcm7, Cd300a, Casp6, Hspb7, Igf2, Mcam, Abtb3, Ddx25, Cd14, Gins1, Htr2b, Narf, Crabp2, Slc2a6, Dctd, Ccl7, Hebp2, Amotl1, Mgl2, Srpk3, Mylk, Mmp12, Mmp15, Mrps33, Gmfg,
Col2a1, Syt5, Cdsn, Pcx, Nfib, Kpna1, Itgb4, Pole, Mapkapk3, Hcls1, Tgfbr2, F5, Col6a1, Tcf19, Mmp3, Il7, Fxyd2, Tcfl5, Nrp1, Lyzl4, Gjb2, Cenpi, Rdh12, Pcyt1b, Lmod1,
Cd300lf, Aptx, Gstm4, Ibsp, Oit3, Nat8l, Mrpl46, Itga9, Lrrc24, Brip1, Vasp, Gdpd2, Tagln, Tnc, Rapsn, Serpinb6b, Rbpms2, Fkbp11, Lrp8, Ctsa, Hal, Dstn, 4833439L19Rik, Kif20b, Tmem25,
Cfp, Gpbp1l1, Mycbpap, Hmgb2, Lpcat4, Flrt3, 4930563E22Rik, Fancd2, Gprc5b, Rap1gap, Btd, Pou2f2, Tmem178, Batf, Lpl, Adora2b, Dok3, Limk1, Ppp1r3c, Foxm1, Plekhb2, Arhgef4, 2410006H16Rik, Cav2, St14,
Hoxa7, Mkx, Gdf15, Oip5, Chac1, Prickle1, Cxcr3, Slitrk5, Omd, Bglap2, Aph1b, Phex, Snhg11, Stap1, Abhd14b, Cdc25b, Soat2, Dpysl4, Gfra4, Limd2, Ncoa6, Irak1, Zfp467, Coxfa4l3, Rad51,
Olfml3, Lmcd1, Igsf10, Morn2, Pmf1, Cd74, Ciapin1, Ddr1, Hoxd8, Tpd52l1, Crybb3, Fhl2, Cxcl16, Adam8, H2-DMb1, As3mt, Enpp2, Hpse, Agap1, Gsta4, Sox11, Thy1, Trpc6, Pou2f1, Dyrk3,
Siglecg, Cript, Cpne8, Ets2, Myom1, Eeig1, Rom1, 4930550C14Rik, Itgal, Mrps23, Flywch2, Oas2, Fignl1, Cdca8, Tnfrsf1b, Rhof, Nrbp2, Fkrp, Mag, Cnr2, Pappa, Cd180, Srpx, Plxnb2, P4ha2,
H6pd, Sgcd, Padi2, Trem1, 1810062G17Rik, Sh3tc1, Incenp, Taf9b, Slc25a10, Tmem119, Clec4n, Ptpn6, Kif21a, Slc39a12, Ctf1, Nox4, Cacna1h, Myo6, Rdh9, Fst, Sh3yl1, Tha1, Mertk, B4galt7, Dtx2,
Cd79b, Abcb6, Gstm6, Vegfc, Pdk4, Igfbp5, Cdc25c, Col18a1, Top1mt, Tnrc6c, Sema3f, B3gnt8, Smg6, Fstl1, Aldh5a1, Tspan18, Cyp2d22, Scarf2, Spag4, Ltb4r1, Serpina3n, Fmo1, Ucp2, Lyl1, Matn1,
Znhit6, Ddit3, Dlg5, Ccnd1, Psd2, Tmem158, Cyp2j9, Lypd1, Ckb, Chrd, Itgb3bp, Dusp14, Ncf1, Upp1, Crygs, Cd99l2, Sp100, Plekha8, Rspo3, Phf19, Nicol1, Cyp7b1, Gdpd5, Zmat3, Pif1,
Klhl25, Il3ra, Elovl6, H19, Cenpp, Pdzk1ip1, Pkmyt1, Agtr1a, Ptms, Aloxe3, Gstt2, Fgd2, Gna15, Stard4, Dock8, Mlkl, Ptpru, Thbd, Creb3l2, Ttc7b, Igf2bp2, Mfap5, Rpe, Rasd2, Entpd4,
Npy, Nnmt, Tmpo, Pltp, Bcl3, Plod3, Gsto2, Pde1c, Mthfd2, Mboat1, Syt8, Ssh2, Klf7, Mmp13, Cpxm1, Slc24a3, Angpt2, Gdpd3, 1700088E04Rik, Pik3cd, Akap12, Adi1, Bcl2a1d, Lgr6, Tcea3

Perturbed factor: Batf2 (DataSet_11_012)
